Organism: Homo sapiens
Source: Enrichr library Diabetes Perturbations GEO 2022
Set type: genes differentially expressed in disease samples or models against controls
Resource: https://appyters.maayanlab.cloud/#/Gene_Expression_T2D_Signatures

Down-regulated or lower (201):
SFRP2, ZGLP1, FOXG1, SF3B6, GYPB, AIF1, ROPN1L, IFIT1, CLDN5, EMID1, DEFA1B, CTNNAL1, LPAR4, PI3, RAB3IL1, IFI35, ANKRD22, CELF4, PXT1, BMX, SLC12A8, VAMP5, NDUFB3, SPDYC, SGIP1,
IFITM3, NDUFC2-KCTD14, TEX30, EMC3, RPL34, RPL21, HBE1, NDUFA1, PPBP, ETV7, SLC7A9, RPS6KA6, PRRG3, RND1, SELENBP1, BLVRA, CLEC4A, SMIM1, ADM5, ANXA3, S100A9, F8A1, CAMP, S100A8, RNF208,
NMB, DEFA1, CMBL, CYSTM1, GP9, S100P, GMPR, RPL39, DBI, IFI44L, DEFA4, BLOC1S1, KLF1, ORM1, CARD16, BCL2A1, PF4V1, SLPI, TSPO2, SAMD14, CA1, MFSD2B, BCAM, TRAPPC5, LGALS3,
ZDHHC19, KEL, NTRK1, PLEK2, RAP1GAP, RDH5, MYOM2, KIR2DL2, TMEM176B, CXCL14, ANKRD9, IFI44, TSGA10IP, YPEL4, RNASE3, PDXP, CLEC18B, COMMD6, KRT26, ARHGEF37, OTX1, FGF23, OASL, TMEM232, BLVRB,
HLA-DQA2, DUSP13B, RUNDC3A, TMA7, CCNA1, TMEM158, SYNJ2BP-COX16, INSL6, SOX11, IFI27L2, CRB2, RBP7, COX7C, S100A12, FOLR3, ARG1, HBG1, NUDT2, RAMP3, TRIM10, TXN, POLE4, CLEC18C, FLRT2, RPL26,
HBD, SNRPG, HBM, SIGLEC1, CD276, AQP10, IFI6, TMEM145, TEKT3, TUBB2A, MAOA, TRIM49D2, RSAD2, TMIE, SMIM5, KLC3, GALNT5, TMEM176A, AHSP, IFI27, NEUROD2, DSG3, SACK1A, EPSTI1, VSX1,
BEST3, CMTM5, RPS10-NUDT3, CMTM2, MYL4, CPA3, NEUROD1, HBQ1, TREML1, KGD4, KRT1, PSG2, SARNP, AXL, GNG11, RILP, FFAR3, EXOC3L1, ANKUB1, KRT79, RPL36A, ACKR1, IFIT3, MYL9, LSM3,
ITLN1, BAD, TAL1, C1QB, KLHDC8A, ALAS2, MCEMP1, MGP, SCN1B, RHCE, MSX1, MUC1, RNASE2, PGLYRP1, MS4A3, VWCE, CXCL10, TMC5, RPL41, RETN, CSTA, RPL22L1, TBC1D3I, SYN2, GRHL2,
ISG15

Set: GSE114192 Healthy-Diabetes Hs WholeBlood
Study: GSE114192
